Organism: Homo sapiens
Source: Harmonizome dataset LINCS L1000 CMAP Signatures of Differentially Expressed Genes for Small Molecules
Set type: small molecule perturbation
Association: gene-small molecule associations by differential expression of gene following small molecule perturbation
Measurement: gene expression by L1000 assay

Increased expression (40):
1060P11.3, APOD, ARHGEF2, CAMK2N1, CD163, CDC27, CDK14, CLDN4, EIF4G1, FHL1, GALNT12, GYPC, H4C3, HLA-DMB, IFI16, ILF3, IQGAP1, ITGB6, KRT18, LGALS1, LYN, MGP, MMP7, NETO2, NFIB,
NRGN, OPN3, PDIA4, PHLDA1, PROM1, PRRC2C, RPL28, SCRN1, SLC15A2, SLPI, SPARC, SRGN, TACSTD2, TFAP2A, TOP1

Decreased expression (45):
- AHNAK2 (AHNAK nucleoprotein 2)
- AKR1C1 (aldo-keto reductase family 1 member C1)
- AKR1C2 (aldo-keto reductase family 1 member C2)
- ASNS (asparagine synthetase (glutamine-hydrolyzing))
- BMP2 (bone morphogenetic protein 2)
- CA2 (carbonic anhydrase 2)
- CEACAM5 (CEA cell adhesion molecule 5)
- CHAC1 (ChaC glutathione specific gamma-glutamylcyclotransferase 1)
- CHL1 (cell adhesion molecule L1 like)
- CKB (creatine kinase B)
- COL10A1 (collagen type X alpha 1 chain)
- COMP (cartilage oligomeric matrix protein)
- CTH (cystathionine gamma-lyase)
- CYCS (cytochrome c, somatic)
- EGR3 (early growth response 3)
- ELN (elastin)
- EPB41L3 (erythrocyte membrane protein band 4.1 like 3)
- FASTKD5 (FASTK mitochondrial RNA regulator 5)
- FRZB (frizzled related protein)
- GCH1 (GTP cyclohydrolase 1)
- GULP1 (GULP PTB domain containing engulfment adaptor 1)
- HIGD1A (HIG1 hypoxia inducible domain family member 1A)
- ID2 (inhibitor of DNA binding 2)
- ISG15 (ISG15 ubiquitin like modifier)
- KLF4 (KLF transcription factor 4)
- MMP10 (matrix metallopeptidase 10)
- NAT1 (N-acetyltransferase 1)
- NEBL (nebulette)
- PDZD2 (PDZ domain containing 2)
- PLLP (plasmolipin)
- RBP4 (retinol binding protein 4)
- REG1A (regenerating family member 1 alpha)
- S100P (S100 calcium binding protein P)
- SC5D (sterol-C5-desaturase)
- SCG2 (secretogranin II)
- SDHD (succinate dehydrogenase complex subunit D)
- SEMA3B (semaphorin 3B)
- SST (somatostatin)
- TACC2 (transforming acidic coiled-coil containing protein 2)
- TCEAL9 (transcription elongation factor A like 9)
- TFRC (transferrin receptor)
- TLE1 (TLE family member 1, transcriptional corepressor)
- TSPAN8 (tetraspanin 8)
- TUBB2A (tubulin beta 2A class IIa)
- ZW10 (zw10 kinetochore protein)

Gene list: BRD-K95785537_PP 2_VCAP_24.0_h_10.0_um
